Organism: Homo sapiens
Source: Harmonizome dataset NIBR DRUG-seq U2OS MoA Box Gene Expression Profiles
Set type: drug perturbation
Association: gene-drug perturbation associations by differential expression of gene following drug perturbation
Measurement: gene expression by RNA-seq

Increased expression (5):
- PHPT1 (phosphohistidine phosphatase 1)
- SSR4 (signal sequence receptor subunit 4)
- RPLP2 (ribosomal protein lateral stalk subunit P2)
- DDTL (D-dopachrome tautomerase like)
- LSM7 (LSM7 homolog, U6 small nuclear RNA and mRNA degradation associated)

Decreased expression (4):
- TIMELESS (timeless circadian regulator)
- PINK1 (PTEN induced kinase 1)
- ATG2A (autophagy related 2A)
- RNF20 (ring finger protein 20)

Set: BD-23-MT28_0.1uM
Dose=0.1uM, Mifepristone, Glucocorticoid Receptor (GR) Antagonists;Androgen Receptor Ligands;Progesterone Receptor Antagonists;Internal Ribosomal Entry Site (IRES) Inhibitors targeting ALPI, ALPL, ALPP, AR, NR3C1, PGR (Novartis, 55245)
Link: https://pubchem.ncbi.nlm.nih.gov/compound/55245
